Organism: Homo sapiens
Source: Enrichr library LINCS L1000 Chem Pert Consensus Sigs
Set type: genes differentially expressed after treatment with a drug or compound
Resource: https://maayanlab.cloud/sigcom-lincs/#/Download

Up-regulated or higher (242):
CASD1, GUCY1A1, MRPL13, SHB, NELL2, PXDN, PAEP, SDC2, ARHGDIB, DUSP11, PCNA, CD200, ADCY9, C1QB, UNG, LCMT2, TNFAIP8, CCNE2, TXNDC9, CALD1, MAP7, AASDHPPT, HOXD1, SMC1A, NCAPD3,
ZBTB18, DEGS1, LMNB1, ADAT1, PRDX2, TIMM9, NDNF, UCP2, ZFPM2, TRIB3, HMGB2, C1QA, DPYD, EPHA3, VAMP8, EVI2A, CCND1, C7, CCN1, RAPGEF5, FGA, ZWINT, MCM6, GGH, FGB,
AXL, KCTD12, PEG10, CDK1, GNE, AGPAT5, ABHD18, TNFRSF21, TMX1, MTF2, EEF1A2, KRT19, ABHD6, EFHD1, FUT1, TBC1D9, DSCC1, PCLAF, WASF1, TRIM14, PPP1R14B, MRPS2, SPC25, ST6GAL1, EEF1E1,
FEN1, CFH, ISOC1, ADORA2B, ATP2A3, RBP1, CPE, ADI1, CDC7, DPYSL2, GNMT, C4BPA, CEMIP, DKK1, EXT1, MELK, TENT4A, TFAP2C, HAL, CNPY3, GNAI1, FNBP1L, ADAP2, STAP2, TMEM243,
CPVL, CADM1, DUSP7, FABP5, TFPI2, SHQ1, CHN2, TMEM176B, MOB4, HLA-DQB1, SPON2, WT1, LYZ, SERPINE2, S100A8, EPHA2, AMOTL2, AOPEP, PRPS2, FRZB, TMEM70, PODXL, IPO13, CPOX, THY1,
SRD5A1, HLA-DRA, ACAT1, PHTF2, CD44, WWC1, TSPAN5, MAD2L1, ADGRG2, ITGAE, DHRS2, TMEM45A, MFAP4, RAMP1, HGF, LPCAT1, GLS, SC5D, TGFB1, CDC25A, TNNT1, CD1E, GALNT14, PKIA, CRLF3,
SCAF11, TOP2A, LSM5, PDE10A, FLT3, LY6E, SPINK1, SLCO4A1, SUPV3L1, ARL5A, MS4A6A, STK39, STAB1, MGAT2, SEMA3C, JPT2, PCSK6, RTN2, FNBP1, RPA3, ALCAM, GINS2, CPB1, DTL, SLC20A1,
E2F8, POLG2, CA12, CEP170, PUDP, RCAN2, MET, CILP, SLC38A1, RRM2, ENPP1, RARRES2, RFC2, PTPN13, MTRR, PBX3, CREB1, NUAK1, RAD51AP1, RHOBTB3, POLE2, PTS, PMM2, TMEM14A, FASTKD3,
MMP2, CEBPA, NMU, EIF1AX, PFDN4, CYTL1, ATAD2, CARMIL1, FA2H, LMO2, SNX7, ELK3, ELN, ZNF217, TSPAN12, CNIH4, ARG2, SHC1, MCM4, CENPE, SYNGR2, SGCE, ITGA4, HSD17B2, DNAJC12,
DSE, OTULINL, TK1, NUSAP1, MBP, PTPN3, MN1, MAN2A1, ARHGAP29, AMIGO2, TGFBI, TIMP1, TYMS, NNMT, MCUB, ARF6, TAGLN

Down-regulated or lower (245):
KRT17, TGFBR3, PCBP2, PRKD1, ABCG2, PGD, TALDO1, CD52, DDIT3, FBN2, ELF3, OGA, COG7, LGALS2, CAPNS1, ADAM10, SERPINA3, GRN, NEBL, DRC9, CXCL5, PCK1, CHRDL1, PCDH9, KRT5,
G0S2, CHST7, CD59, DCTN2, CRIP1, FAM171A1, CYP1B1, TUBB2A, GPC4, LGALS3, CHP1, ADAMDEC1, RBP4, CETN2, PSMD2, IFI27, LPP, PLP1, LETMD1, SERPINB1, LEFTY1, USP18, MT2A, LTA4H, AP2M1,
ADM, PFKL, CD19, MYH11, ALDH1A1, TNFSF10, IL1RN, LZTS3, NRN1, CRYM, CHIT1, PHYH, SPP1, VPS8, ENC1, GSTP1, APOBEC3B, ABLIM1, RIPK2, STOM, CTSK, SLC4A4, COL5A2, MGST3, LTF,
ACO2, MARCKSL1, EFNB2, UCHL1, MMP1, CAPG, RGS20, TNC, GRIA2, ENGASE, DYNC1H1, ROPN1B, S100B, NFKBIE, HEY1, LSS, SORBS2, RRP12, RALB, CX3CL1, IRS2, PTX3, POU4F1, MT1HL1, MT1M,
EYA2, STX1A, BTG1, EPCAM, PIR, FXR1, POU2AF1, MSRB2, DEPP1, EIF4B, TGM2, CES1, BTG2, HSPG2, CDKN1A, ANO10, CRELD2, SULT1A1, CDH1, TCL1A, IFITM1, NPIPA1, ABHD4, PYGB, DNAJB6,
NMT2, DSP, PRAME, CSTB, VWA5A, SNAP25, FNDC3B, TARBP1, SERPINB2, PLPP3, PLBD1, PPP1R13B, S100A12, CSGALNACT1, ALDH3A1, DDIT4, MT1E, CEACAM1, SQSTM1, NEDD9, EAPP, DNAJB2, HMGCL, ELF5, MT1F,
SERPINA1, TIMP4, RSRP1, BHLHE41, ANXA11, MVP, CD177, COG4, SPARC, SLC22A4, ID4, NDRG2, CHL1, PIK3IP1, CNN1, TMC5, A2M, CIDEC, FXYD6, ACTA2, GGA1, WIF1, LAMA3, EIF3L, C5AR1,
TM4SF1, MT1X, SLC2A3, PPP1R15A, PRSS21, FCN1, SLAMF7, ZFP36L2, MATN2, ARHGEF6, FTH1, HLA-A, MMP12, KLK11, RGCC, SAT1, TXNIP, RNF167, HLA-B, NQO1, B2M, NRIP3, GABARAPL1, KRT16, MME,
ISG20, SFN, SLC7A7, COL9A2, EFCAB14, SORBS1, MT1G, MSX1, ATP6V1E1, RPS5, KRT15, AKR1C3, BCR, P2RX4, CAPN3, BCL2A1, PRMT1, FGR, NTS, FOXG1, DIAPH2, MIA, KDM5D, SRC, LPL,
KRT14, FMO2, UPF2, IL2RG, MSRA, BAMBI, FLOT1, MT1H, OPTN, BCL3, ATP2B4, AHNAK2, AHCYL1, RPS4Y1, PLOD2, PNISR, POSTN, GABRP, TRAF3IP2, OLFM4

Gene list: Ampalex
